MCF7 SELISISTAT 100NM 24H
Homo sapiens, Enrichr library Sciplex Drug Perturbation Signatures 2025

Set type: genes differentially expressed after treatment with a drug or compound
Resource: https://jaspar.elixir.no/

Up-regulated or higher (500):
ABCC5, ABHD12, ACAA2, ACAP2, ACTN4, ACYP2, ADAM17, ADAR, ADD1, ADRM1, AEBP2, AFTPH, AGTPBP1, AHCYL2, AIG1, AKAP8L, ANAPC16, ANKRD11, ANKRD17, ANKRD26, ANKS1A, ANXA4, AP3D1, APBB2, APPBP2,
APTX, ARB2A, ARF1, ARHGEF10L, ARID2, ARID4A, ARRB1, ATAD2B, ATG5, ATIC, ATP2A3, ATP6AP1, ATP6V0B, ATP6V1G1, ATP9A, ATXN7, AURKA, B3GALNT2, BASP1, BAZ1A, BCAS2, BCAS3, BCAS4, BICD1, BIRC6,
BMERB1, BOD1L1, BRAF, BSG, CADM1, CARMIL1, CBL, CCAR1, CCDC170, CCDC83, CD151, CDC37, CDH18, CDK17, CDKAL1, CELF1, CEMIP2, CENPB, CENPI, CENPK, CENPO, CENPP, CEP350, CERS2, CHCHD2,
CHD8, CHFR, CHLSN, CLN6, CLTB, CLTC, CNNM2, COG7, COPA, COPB2, COX4I1, COX5B, CPT1A, CRADD, CSTF3, CTNND2, CTSD, CUX1, CXXC5, CYB561A3, DARS1, DCAF1, DCAF6, DCXR, DDX5,
DENND4A, DHX29, DHX36, DLG1, DNM1L, DNM2, DNMBP, DOCK1, DOCK5, DPEP2, DSTN, DTNA, DYNC1H1, ECHDC2, EEF1A2, EEF1D, EFTUD2, EHBP1, EIF2A, EIF3B, EIF4E, EIF4G3, EIF5AL1, ELF2, ENO1,
ENOSF1, EPB41L5, EPCAM, EPS15, EPS15L1, ERBB4, ESR1, ETFA, EXOC1, EXOC2, FAM193A, FAM222B, FAU, FBXW11, FDPS, FHIT, FOXK2, FREM2, FRMD5, FRYL, G3BP1, G6PC3, GAPDH, GART, GATAD2B,
GDI2, GIPC1, GLYR1, GMDS, GMNN, GNAQ, GNB2, GNGT1, GNPDA1, GPC6, GPD2, GPHRA, GPR137, GPRC5A, GREB1, GREB1L, GRHL2, GTF2I, HADHB, HECTD1, HLA-A, HMCES, HNRNPD, HSP90AA1, IDI1,
IFI27, IFI6, IGFBP4, ILRUN, INPP4B, IP6K1, IRAK1, ISG15, ITCH, JADE3, JPT1, KANSL1, KATNIP, KAZN, KDM6A, KIAA0232, KIDINS220, KIF14, KIF1B, KIF23, KLHL22, KMT2C, KPNB1, KRT13, KRT18,
KRT19, KRT8, LARGE1, LARP1B, LARS2, LGALS3, LGALS3BP, LIMS1, LOC112694756, LONRF2, LRPPRC, LRSAM1, LSM14A, LTAP1, LUC7L, LYPLA1, MALRD1, MAN2C1, MAP2K1, MAP3K1, MAP7, MARK3, MAST2, MB21D2, MBD5,
MBOAT7, MCL1, MCU, MDM2, MECOM, MFSD11, MGST1, MINK1, MKLN1, MLLT3, MLPH, MON2, MRPS11, MRTFA, MRTFB, MSI2, MTF2, MTFR1, MTM1, MYBL2, MYH9, MYL6, N4BP2L2, NAA38, NBAS,
NBEAL1, NBPF15, NCOA3, NDUFA10, NDUFS1, NEDD8, NEDD9, NF1, NFAT5, NFATC2IP, NFE2L1, NKAIN1, NMD3, NME3, NONO, NPEPPS, NR4A1, NRF1, NTAQ1, NUDCD1, NUMB, OAS3, OAZ1, ODF2, OPA3,
OPHN1, ORC5, OSBPL1A, OSGIN2, OTUD7B, P3H4, PACS1, PALS1, PARP14, PBX1, PCDHB16, PCNT, PCNX2, PCSK6, PCYOX1, PDE8A, PDS5B, PDZRN3, PEAK1, PHYKPL, PICALM, PIGU, PIP5K1A, PITPNA, PITPNC1,
PKM, PLIN4, PLXDC2, POLR2H, POMT2, POTEF, POU2F1, PPA1, PPDPF, PPL, PPP1R21, PPP1R7, PPP2R2A, PPP2R5A, PPP2R5E, PPP3CA, PPP6R3, PRDM10, PRIM1, PRKAA1, PRKCA, PRKCE, PRPF6, PRR14L, PRXL2A,
PSMA3, PSMB7, PSMD1, PSMD4, PSME4, PSPC1, PTGES2, PTOV1, PTPRA, PTPRK, QSER1, R3HCC1L, R3HDM1, RAB11A, RAB21, RAB6A, RACGAP1, RAD23B, RAD51B, RAD51C, RALGPS1, RAP1GDS1, RAPH1, RBBP7, REV3L,
RFX7, RHOBTB3, RNASEH1, RNF111, RNF115, RORA, RPAP2, RPL30, RPL36, RPL38, RPLP0, RPLP1, RPN1, RPN2, RPRD2, RPS10, RPS20, RPS23, RPS29, RSU1, RTF1, RTN3, SACK1B, SACK1G, SAMTOR,
SAR1B, SARS2, SCAF8, SCARB1, SCFD2, SDCCAG8, SENP5, SEPTIN9, SET, SF3A2, SHQ1, SHROOM3, SIPA1L1, SIPA1L3, SLC12A2, SLC16A6, SLC23A1, SLC25A13, SLC30A5, SLC35B2, SLC38A2, SLC39A11, SLC39A6, SLC3A2, SLC6A4,
SLC9A1, SMARCC1, SMG9, SMPD4, SMYD3, SND1, SNRNP25, SNRNP70, SNX25, SPATA2L, SPATA7, SPATS2, SPECC1, SPG7, SPOPL, SPPL2A, SPRED2, SQSTM1, SRGAP2C, SRPK2, SRR, ST3GAL1, STARD10, STAT1, STAU1,
STIP1, STK24, STRN, SYNPO2, TACSTD2, TAF15, TAF3, TANK, TAOK1, TBC1D5, TBCE, TBL1X, TET2, TGIF1, TGOLN2, THBS1, THOC1, TK1, TMED10, TMEM245, TNRC6B, TNRC6C, TOP1, TPI1, TRAFD1,
TRERF1, TTBK2, TTC17, TTC39A, TTC6, TTLL10, TUBA1B, TUBB, TUBD1, TULP4, TXN2, TXNRD1, UBE2B, UBE2E2, UBE2K, UBE2R2, UBE3C, UBP1, UBR2, USP15, USP34, USP40, USP47, VAC14, VKORC1L1,
VMP1, VPS13B, VPS72, VRK1, VTI1A, WAC, WDR20, WDR45, WDR45B, ZBTB11, ZBTB35, ZCCHC7, ZDHHC7, ZFC3H1, ZFR, ZFYVE1, ZNF500, ZNF609, ZNF638, ZNF800, ZNHIT1, ZNRF1, ZRANB3, ZSWIM6, ZZEF1

Down-regulated or lower (498):
ABHD17C, ABHD2, ABL1, ABTB2, ACOD1, ACSL3, ADAMTS19, ADCY1, ADGRG6, ADGRV1, AGAP1, AGGF1, AGPAT3, AGR2, AK1, AK3, ALCAM, AMIGO2, AMMECR1, ANKIB1, ANKRD28, ANKS1B, ANO10, ARFGEF1, ARHGAP11B,
ARHGAP26, ARHGAP35, ARID1B, ARL15, ARL6IP1, ARPC4-TTLL3, ARPP19, ARSG, ASAP1, ASH1L, ATAD1, ATP2B1, ATP5F1E, ATP5MC1, ATP8B1, ATRAID, ATRX, BBX, BCAS1, BCL2, BCL7C, BCL9L, BICDL1, BLTP1, BMP7,
BPTF, BRD10, BRD4, BRWD1, BTG1, CADPS2, CAMTA1, CANX, CAPNS1, CASK, CCDC6, CCND1, CCT3, CD44, CD63, CD81, CD99L2, CELSR2, CEP192, CEP95, CFDP1, CHD1, CIAO1, CLASP1, CLDN3,
CLIC4, CLSTN2, CNKSR3, COA1, COPE, CRACD, CREBBP, CSDE1, CSNK1A1, CUL3, CYB561, CYP1B1, DAG1, DCAF16, DEK, DENND5B, DGKH, DHX57, DIDO1, DIP2C, DLC1, DNAJC22, DNAJC7, DPYD, DSCAM,
DSPP, DST, ECE1, EEIG2, EIF3A, EIF4B, EIF4G1, EIF5B, ELAPOR1, ELOB, ELOVL6, EMP2, EPHA4, EPRS1, ERBB3, ESYT1, EVL, EVPL, EXOC6B, EYA3, EZR, F11R, FAM174B, FBXL17, FBXL18,
FBXL20, FBXO11, FGF13, FLNA, FMN1, FNBP1, FOXO3, FTH1, FXYD3, FZR1, GALNT10, GALNT15, GALNT6, GAN, GATA3, GGA2, GLB1, GNA14, GOLGB1, GPATCH8, GPHN, GTF2IRD1, H3-3B, HAT1, HDGFL3,
HEATR5B, HEATR6, HECTD4, HERC2, HIF1A, HIP1, HIPK2, HIVEP3, HMGN1, HNRNPA2B1, HNRNPU, HOMER2, HPCAL1, HS3ST3A1, HSPA4, HSPA5, HSPB1, IMMP2L, INF2, IQCB1, ITFG1, ITGB4, ITPR2, IVD, JARID2,
KAT6A, KCTD3, KDELR1, KDELR2, KDM3B, KDM5B, KHDRBS1, KIAA1671, KLHL13, KMT5B, KPNA6, LAPTM4B, LDLR, LDOC1, LIN52, LLGL2, LMAN2, LMNA, LPP, LRCH3, LRMDA, LUZP1, MACC1, MACROD1, MACROH2A1,
MAGI3, MAL2, MAML2, MAML3, MAN1A2, MAP2K5, MAP3K2, MAPK8, MARCHF9, MARK2, MAST4, MBTD1, MCM3, MCM9, MED12L, MED13, MED13L, MEGF9, MGP, MICU2, MIPEP, MKI67, MLLT10, MREG, MROH1,
MTDH, MUC1, MUC16, MUC5B, MXD4, MYADM, MYH14, MYO5A, MYO5C, MYO6, MYOF, NAALADL2, NAP1L1, NASP, NAV1, NCAPG2, NEBL, NECAB1, NFIB, NHSL1, NIBAN2, NOC2L, NPAS2, NPAS3, NR2F2,
NRAS, NRBP1, NRCAM, NRG3, NSD3, NUCKS1, NUDT19, NUFIP2, NUP58, OXR1, PABPC1, PAFAH1B1, PAN3, PARD6B, PBX3, PCED1B, PCF11, PDS5A, PDXK, PERP, PGCKA1, PHB2, PHF12, PIBF1, PIK3R1,
PIP4K2A, PKD1, PKN2, PKP4, PLCB1, PLCB4, PLEKHA6, PLEKHA7, PLK2, PLPP1, PNPT1, POM121C, PPA2, PPFIA1, PPIP5K2, PPM1E, PPM1G, PPM1H, PPP2R2C, PRDX5, PRICKLE2, PRKAG2, PRKAR1B, PRLR, PRP4K,
PRPF38B, PRRC2B, PRRC2C, PSD3, PTBP3, PTEN, PTPN1, PTPRF, PUM2, PUS7, RAB11FIP1, RAB22A, RAB5A, RABGAP1, RABGAP1L, RACK1, RAD21, RALGPS2, RANBP17, RAP1A, RAPGEF1, RB1CC1, RBBP6, RBM26, RBM3,
RBM39, REST, RNF150, RNF185, RNF216, RPL10A, RPL13A, RPL15, RPL27A, RPL35A, RPL37, RPL6, RPL8, RPS18, RPS19, RPS2, RPS21, RPS24, RPS25, RPS3, RPS6, RPS6KA5, RPS7, RPS8, RSBN1L,
RSF1, RSL24D1, RTN4, S100A11, SAR1A, SASH1, SATB2, SBNO1, SCAI, SCD, SCUBE2, SDC4, SDK1, SEC11A, SEC31A, SELENOS, SEMA3C, SEMA4B, SENP6, SERF2, SERP1, SETX, SGCG, SH3BGRL, SH3BP5,
SHANK2, SHISA9, SHROOM2, SIDT1, SLC1A5, SLC25A24, SLC25A3, SLC35E1, SLC38A1, SLC7A2, SLC9A2, SLCO3A1, SLTM, SLX4IP, SMAP1, SMC1A, SMG7, SMURF1, SNRPD2, SORT1, SOS1, SOS2, SPAG9, SPIDR, SPTLC2,
SRBD1, SRGAP2, SRRM1, SRRM2, SSR1, STK39, STRBP, SUCLG2, SUCO, SULF2, SYAP1, SYDE2, SYNCRIP, SYNE2, SYTL2, TANC2, TBC1D14, TBC1D22A, TBC1D9, TBCD, TBL1XR1, TCF25, TENM3, TENT4A, TFF1,
THADA, THOC2, THRB, THSD4, TIMELESS, TLK1, TM7SF3, TMBIM6, TMCC1, TMED8, TMEM150C, TMEM164, TMEM64, TNPO3, TNRC18, TNRC6A, TOMM20, TOPBP1, TOR1AIP2, TPM1, TPR, TPST1, TPT1, TRAPPC9, TRIM24,
TRIM33, TRIQK, TRPM7, TSC22D1, TTC28, TTC3, TUG1, TULP3, UACA, UBB, UBE2D2, UBE4A, UBXN2A, UBXN4, UGGT2, UIMC1, USP1, USP12, USP3, USP32, USP54, USP7, VAV3, VDAC2, VGLL4,
WDR43, WDR47, WDSUB1, WWP2, XBP1, XPO1, XXYLT1, YES1, YWHAZ, ZBTB7A, ZC3H14, ZDHHC20, ZFAND3, ZFAND6, ZFHX3, ZFP90, ZMYND11, ZNF217, ZNF33A, ZNF44, ZNF654, ZNF718, ZNFX1
